Organism: Homo sapiens
Source: CM4AI KOLF21J CRISPRi Gene Perturbation Atlas, Harmonizome

Up-regulated genes (219):
ABHD1, ABL2, ABO, ADH1A, ADH4, ADRA1B, ALG2, ANKRD63, ANKS4B, APLP1, ARHGAP15, ARR3, ASB5, ATOH7, BACC1, BAG1, BCO1, BTBD17, BTG4, C20orf204, C2CD4A, C3orf80, C6orf58, C7orf57, C9orf43,
C9orf57, CA6, CABCOCO1, CALHM6, CAMK2A, CARD9, CATIP, CCDC158, CCDC185, CCDC68, CD101, CD8A, CDH22, CFAP141, CHCT1, CHRNE, CIMAP1B, CLASP2, CLDN5, CLEC7A, CORIN, CORT, CPB1, CPB2, CPED1,
CPHXL, CRTAM, CRY1, CTXND1, CXCR2, CYP2C19, DBNDD2, DHRS9, DLX4, DMTN, DNAH8, DNAJB13, DNAJC14, EHF, ELFN1, ETV3L, EXOC3L1, FAM177B, FAM237B, FGF18, FKBP6, FMOD, FOXE3, FSHR, FUT5,
FUT6, GALNT9, GALNTL5, GCLC, GDF9, GGTA1, GIPC3, GJA5, GJB3, GNGT2, GOLGA8O, GPR20, GPR3, GPR35, GRIA2, H2BW1, HCRTR2, HELT, HEMK2, HMSD, IL1R2, IL4I1, INHA, IQCF3, IQCN,
ISLR, ITGAL, KCNAB1, KCNJ4, KCNRG, KIAA1755, KLHL21, LANCL3, LGALS12, LHX5, LMNTD1, LOXL2, LRRC18, LRRC61, LY6G6C, MAGEA12, MAOA, MCF2, MFAP4, MPIG6B, MST1, MUC6, MYO7B, NBPF12, NBPF26,
NECTIN4, NFE2L2, NLRP3, NME4, NMI, NOTCH2NLR, NPIPA8, NT5DC4, NUDT18, NUP62CL, NXPE1, OR10A3, OR2A1, OR2L2, OR51I2, OTP, OXSM, P2RX3, PABPC1L2A, PABPC1L2B, PCDHA2, PCDHAC1, PDE6A, PENK, PGLYRP1,
PIGB, PITPNC1, PLA1A, PLA2G4B, PNLIPRP2, POGK, POSTN, PP2D1, PRB1, PRSS21, PSCA, PTGER2, QSOX2, RASD1, RASL10A, RASSF10, RGCC, RHOXF2, RRM2B, RWDD4, RYR2, SBK3, SCN3A, SCNN1B, SERPINA3,
SERPINI2, SGMS1, SHC4, SIAH3, SLC22A14, SLC22A16, SLC22A8, SMTNL1, SOBP, SPATA31G1, SPMIP3, STARD3, STAT4, STK39, SUMF1, TAFA3, TAS2R1, TAS2R40, TBK1, TBXA2R, TESPA1, TEX35, THEMIS, TM4SF19, TMEM235,
TMEM72, TNFSF15, TNK2, TRAPPC9, TRIM73, TRMT61B, TSGA13, TSPAN8, UPK1B, VPS35L, VSIR, XCL2, ZFYVE1, ZKSCAN8, ZNF280C, ZNF441, ZNF593OS, ZPLD1, ZSWIM7

Silenced gene: CILK1
